# Tofacitinib (citrate)_SW48

Organism: Homo sapiens
Source: Harmonizome dataset Tahoe Therapeutics Tahoe 100M Perturbation Atlas
Set type: drug perturbation
Association: gene-drug perturbation associations by differential expression of gene following drug perturbation
Measurement: gene expression by RNA-seq

Tofacitinib (citrate) perturbation in SW48 cell line (Tahoe Therapeutics)

Increased expression (100):
IGFBP3, KLF5, SEMA3B, CD55, ACTG1, ITGB1, FTH1, RPS6, FERMT1, ITGA2, DSPP, EZR, LAMC2, LAMA4, GCLC, HMGA2, JARID2, LAMB3, NDRG1, ERRFI1, GPC5, LMO7, RAPGEF2, ESYT2, EGR1,
RPL35A, TPT1, LRRFIP1, MBOAT2, NUP50, MARK3, GFPT1, GRB10, TPM4, AKAP12, CREB5, NR4A1, HSPA8, NTSR1, YOD1, KLK10, TSC22D2, IER3, NR4A2, VEGFA, LOC102724023, MXI1, S100A6, SNX9, MACF1,
P4HA1, HSP90B1, RSL1D1, ATP2B1, GOLGA4, BAMBI, EMP1, KRT18, PLAUR, SCD, SRRM2, GPRC5A, ANXA1, SLC5A3, ACBD3, FOXO1, RBPJ, ITPKC, KPNB1, KDM7A, TXNRD1, ARHGEF1, CDCP1, ABHD3, HSP90AA1,
GDF15, MYO5B, RPS14, GPAT3, CDC42BPB, AKAP9, FOSL1, OXSR1, PLEK2, ARFGEF3, EGFR, COPB1, CUL5, BRD2, CLIP2, FBXO11, MOSPD1, OSBPL10, KLK6, UBXN4, PRRC1, HIPK3, NSRP1, GPBP1, SF3B1

Decreased expression (100):
- IMMP2L (inner mitochondrial membrane peptidase subunit 2)
- RAD51B (RAD51 paralog B)
- HNRNPA2B1 (heterogeneous nuclear ribonucleoprotein A2/B1)
- FHIT (fragile histidine triad diadenosine triphosphatase)
- HSP90AB1 (heat shock protein 90 alpha family class B member 1)
- TMSB10 (thymosin beta 10)
- CD36 (CD36 molecule (CD36 blood group))
- GAPDH (glyceraldehyde-3-phosphate dehydrogenase)
- VCL (vinculin)
- UBC (ubiquitin C)
- RPS27A (ribosomal protein S27a)
- PHLDA1 (pleckstrin homology like domain family A member 1)
- HNRNPH1 (heterogeneous nuclear ribonucleoprotein H1)
- PTMA (prothymosin alpha)
- CCSER1 (coiled-coil serine rich protein 1)
- PCBP2 (poly(rC) binding protein 2)
- GPHN (gephyrin)
- RPS24 (ribosomal protein S24)
- MTAP (methylthioadenosine phosphorylase)
- MBNL1 (muscleblind like splicing regulator 1)
- ANKRD17 (ankyrin repeat domain 17)
- PHF14 (PHD finger protein 14)
- SFPQ (splicing factor proline and glutamine rich)
- NAALADL2 (N-acetylated alpha-linked acidic dipeptidase like 2)
- ATXN1 (ataxin 1)
- LRBA (LPS responsive beige-like anchor protein)
- NPM1 (nucleophosmin 1)
- ARL6IP1 (ARL6 interacting reticulophagy regulator 1)
- TRA2A (transformer 2 alpha homolog)
- RPL37A (ribosomal protein L37a)
- EXOC4 (exocyst complex component 4)
- AREG (amphiregulin)
- HDAC2 (histone deacetylase 2)
- TAF1D (TATA-box binding protein associated factor, RNA polymerase I subunit D)
- EIF4A1 (eukaryotic translation initiation factor 4A1)
- PRELID2 (PRELI domain containing 2)
- RBM25 (RNA binding motif protein 25)
- ARHGAP32 (Rho GTPase activating protein 32)
- DIAPH2 (diaphanous related formin 2)
- HSPA5 (heat shock protein family A (Hsp70) member 5)
- HNRNPA1 (heterogeneous nuclear ribonucleoprotein A1)
- OSBPL3 (oxysterol binding protein like 3)
- RPS4X (ribosomal protein S4 X-linked)
- CAMKMT (calmodulin-lysine N-methyltransferase)
- TEAD1 (TEA domain transcription factor 1)
- BIRC3 (baculoviral IAP repeat containing 3)
- ANK3 (ankyrin 3)
- RPL23 (ribosomal protein L23)
- OXR1 (oxidation resistance 1)
- PKM (pyruvate kinase M1/2)
- ACTN4 (actinin alpha 4)
- DSCAM (DS cell adhesion molecule)
- ADGRA3 (adhesion G protein-coupled receptor A3)
- NUCKS1 (nuclear casein kinase and cyclin dependent kinase substrate 1)
- EIF4A2 (eukaryotic translation initiation factor 4A2)
- MSI2 (musashi RNA binding protein 2)
- YWHAE (tyrosine 3-monooxygenase/tryptophan 5-monooxygenase activation protein epsilon)
- AHNAK (AHNAK nucleoprotein)
- PPFIBP1 (PPFIB scaffold protein 1)
- ARID1B (AT-rich interaction domain 1B)
- DNAJC5 (DnaJ heat shock protein family (Hsp40) member C5)
- SMAD3 (SMAD family member 3)
- RBM39 (RNA binding motif protein 39)
- ENO1 (enolase 1)
- NFIA (nuclear factor I A)
- KDM4C (lysine demethylase 4C)
- WSB1 (WD repeat and SOCS box containing 1)
- PTPRG (protein tyrosine phosphatase receptor type G)
- CMSS1 (cms1 ribosomal small subunit homolog)
- ZBTB7C (zinc finger and BTB domain containing 7C)
- GMDS (GDP-mannose 4,6-dehydratase)
- CNOT1 (CCR4-NOT transcription complex subunit 1)
- RPS3 (ribosomal protein S3)
- PUM1 (pumilio RNA binding family member 1)
- RPL36 (ribosomal protein L36)
- DENND1A (DENN domain containing 1A)
- S100A10 (S100 calcium binding protein A10)
- NAV2 (neuron navigator 2)
- EZH2 (enhancer of zeste 2 polycomb repressive complex 2 subunit)
- FRMD5 (FERM domain containing 5)
- CEP152 (centrosomal protein 152)
- ECT2 (epithelial cell transforming 2)
- TOP2A (DNA topoisomerase II alpha)
- SPIDR (scaffold protein involved in DNA repair)
- CTDSPL (CTD small phosphatase like)
- RPL32 (ribosomal protein L32)
- ZNRF3 (zinc and ring finger 3)
- FAF1 (Fas associated factor 1)
- TBC1D22A (TBC1 domain family member 22A)
- RPL9 (ribosomal protein L9)
- TBC1D5 (TBC1 domain family member 5)
- RPS29 (ribosomal protein S29)
- NFIB (nuclear factor I B)
- ANLN (anillin, actin binding protein)
- PNISR (PNN interacting serine and arginine rich protein)
- TENM3 (teneurin transmembrane protein 3)
- EIF4G2 (eukaryotic translation initiation factor 4 gamma 2)
- CUX1 (cut like homeobox 1)
- MNAT1 (MNAT1 component of CDK activating kinase)
- SLC25A5 (solute carrier family 25 member 5)
